# CPC006 HCC515 6H-pi 103 hydrochloride-11.1

Organism: Homo sapiens
Source: Enrichr library LINCS L1000 Chem Pert
Set type: genes differentially expressed after treatment with a drug or compound
Resource: https://clue.io/

Up-regulated or higher (44):
- ST3GAL6 (ST3 beta-galactoside alpha-2,3-sialyltransferase 6)
- EPS8 (EGFR pathway substrate 8, signaling adaptor)
- CBLL1 (Cbl proto-oncogene like 1)
- ATP2A3 (ATPase sarcoplasmic/endoplasmic reticulum Ca2+ transporting 3)
- CFH (complement factor H)
- PMPCA (peptidase, mitochondrial processing subunit alpha)
- RAC2 (Rac family small GTPase 2)
- CCNA2 (cyclin A2)
- CASP10 (caspase 10)
- GPATCH8 (G-patch domain containing 8)
- PTK2B (protein tyrosine kinase 2 beta)
- HTRA2 (HtrA serine peptidase 2)
- FRS2 (fibroblast growth factor receptor substrate 2)
- CAPN10 (calpain 10)
- ADCY3 (adenylate cyclase 3)
- FASTKD2 (FASTK mitochondrial RNA regulator 2)
- PNLIPRP2 (pancreatic lipase related protein 2 (gene/pseudogene))
- NR2F6 (nuclear receptor subfamily 2 group F member 6)
- ATP6V0E1 (ATPase H+ transporting V0 subunit e1)
- LHX1 (LIM homeobox 1)
- ZNF132 (zinc finger protein 132)
- DPT (dermatopontin)
- COQ8A (coenzyme Q8A)
- CALD1 (caldesmon 1)
- GLO1 (glyoxalase I)
- FDFT1 (farnesyl-diphosphate farnesyltransferase 1)
- GPER1 (G protein-coupled estrogen receptor 1)
- ARHGEF6 (Rac/Cdc42 guanine nucleotide exchange factor 6)
- CCNF (cyclin F)
- ERG28 (ergosterol biosynthesis 28 homolog)
- RARB (retinoic acid receptor beta)
- GTF2H3 (general transcription factor IIH subunit 3)
- ABCC6 (ATP binding cassette subfamily C member 6)
- PSMA7 (proteasome 20S subunit alpha 7)
- CTTN (cortactin)
- ITGB3 (integrin subunit beta 3)
- CLEC4A (C-type lectin domain family 4 member A)
- ATF4 (activating transcription factor 4)
- MEST (mesoderm specific transcript)
- B9D2 (B9 domain containing 2)
- PMP22 (peripheral myelin protein 22)
- ELP4 (elongator acetyltransferase complex subunit 4)
- NPBWR2 (neuropeptides B and W receptor 2)
- BIRC2 (baculoviral IAP repeat containing 2)

Down-regulated or lower (45):
ABHD6, ADH5, AGFG2, AKR1B1, ALDOA, AMDHD2, ANKRA2, APOE, ATP2B2, ATXN2L, BEX4, CALU, CDK7, CEP85, CHMP6, CLEC1B, CXCR5, CYLD, DPP6, EED, EIF2B3, EXT2, FAM149B1, FOXC2, GOLGB1,
HNRNPAB, HOMER2, HSPG2, HUWE1, KRT5, KXD1, MELK, NPAS2, NPRL3, PPP1R7, RFC2, SH3BP5, SLC19A4P, SLC38A7, SQOR, TBC1D1, TIMM9, ZNF783, ZNF79, ZNHIT3
